# idoxuridine-1899

Organism: Homo sapiens
Source: Harmonizome dataset CMAP Signatures of Differentially Expressed Genes for Small Molecules
Set type: small molecule perturbation
Association: gene-small molecule associations by differential expression of gene following small molecule perturbation
Measurement: gene expression by microarray

Increased expression (99):
ADGRF1, ALMS1, ALX3, ANK3, APLP2, APOC4, ARHGEF2, ARNT, ARSJ, ASF1A, ASIP, ATP6V0A1, ATP7B, BMP1, BRD3OS, C2CD2L, CA7, CCSER2, CD34, CD53, CETN1, CHSY1, CIAO1, CRY2, DTNA,
ERCC8, FBXW11, FGL1, FMO2, FSCN1, FZD1, FZD4, GABARAPL1, GGA2, GHRHR, GIT1, GNAQ, GRM6, HOXA4, IL11, IL1RN, IL24, INTS7, KLHL18, KLHL35, KRIT1, LAIR1, LAMP1, MAPK8IP3, MBD1,
MINDY3, MKNK1, MLH3, MTF2, N4BP1, NAA40, NPFFR1, OR1F1, PCDHA9, PDK3, PDLIM5, PSPH, PTGES, RIOK3, ROBO4, S1PR1, SBNO1, SEC23B, SEMA4F, SEZ6L, SFTPB, SHROOM2, SLC37A4, SLC5A5, SNX19,
SOCS6, SPATS2L, SPN, SSBP2, STAB2, SUMO1, TAF5L, TANK, TIMELESS, TLE3, TLN1, TLN2, TMEM156, TMEM97, TMPRSS5, TRIM3, TTC31, TTLL4, UBE2D1, UBQLN4, USF2, WIZ, ZNF710, ZNHIT2

Decreased expression (98):
SGTA, LINC00339, CDC42BPB, HMGB3P1, NINJ1, MMACHC, COASY, TMEM185B, B3GNT1, KIF20B, INSIG2, RPS6KA4, NRSN2, HMOX1, TAC3, ZNRD2, RNF220, EDC4, OSGEPL1, GMPS, GTPBP6, CCNT1, RNF141, MFSD12, ELP3,
NOP10, IMP3, DYRK4, SMYD3, STIMATE, DRAP1, PIKFYVE, CLK2, ARHGEF5, RCOR3, CUTC, MED9, RHBDF1, BIK, AIDA, RIDA, IFI6, CPSF4, C21orf91, CMAS, ZNF532, GLOD4, ZNF189, PLEKHO2, GNB1L,
MOGS, PPAN, KRT34, AKR1A1, CAPG, WDR13, TNNT1, TMBIM1, SFMBT1, NOL8, STT3A, RTCB, TSSC4, MPV17, CDC73, BARD1, RMDN3, KLHL26, MPP3, U2AF1, HACD2, DYNC1I2, MTARC1, INTS9, LZTR1,
ERCC3, CASP8AP2, SCNM1, CTNNBIP1, STEEP1, PCDHGB5, DNAJA2, ETV4, EIF2AK2, C6orf47, SOX12, BTNL3, PPP1R13B, CDC123, RTL8A, RRP1, ZNF32, SURF2, TRNAU1AP, YJU2B, CXADR, NSD1, OR7E156P
